Organism: Homo sapiens
Source: Enrichr library RummaGEO DrugPerturbations 2025 (part 2 of 2)
Set type: genes differentially expressed after treatment with a drug or compound
Resource: https://rummageo.com/

Down-regulated or lower, continued:
HCFC1, SYCP2, DPYSL3, PDZD2, SPRYD7, HOOK2, IGSF8, FAAP100, SLC43A3, MAMLD1, TMEM51, FBXL7, ERO1A, BAG5, MEST, CCL28, SRMS, RPSA, ACADM, KIF14, ARHGAP21, PAICS, PYGO1, FGFR1, SLAIN2,
PCDHGA11, DNAJC15, C17orf58, TGFB2, HOMER3, MED4, RNF182, RPP30, ARL6IP4, ITGA7, MYO1E, RNF34, LTBP3, OGFRL1, KYNU, MRPS21, CDV3, ERP29, TSC22D1, CALU, ESD, STX2, PLEKHB2, NCS1, POC1B,
TMEM201, GNG11, PDCD2, RPL27, RAI14, PPP1R18, SUV39H1, SUB1, CD151, SLC25A22, EIF3M, SRP14, NCAPH, PFKFB3, EPN1, SRP68, RPL41, NRP1, DEPDC1, MAP3K20, RAB33A, GALNT1, CAVIN1, ATP6V1G1, TLCD3A,
KNL1, ATP5F1B, GABRB3, CDKN2D, RAB20, RASSF7, METTL23, UQCRC1, PDE4B, DBNDD2, PDIA3, GNAI2, RPF2, SOX2, LRRC57, HNRNPM, MICU1, LTV1, PSMD5, MAFK, TRPS1, COL18A1, CYB5B, ATP8A1, CKAP4,
SNRPA, RNF26, CDKN2C, HNRNPUL2, NACC1, SLBP, GNG10, DDRGK1, KIAA1549L, SATB2, EIF4E, LSM5, MRTO4, TAF3, NDN, DROSHA, KATNBL1, PERP, XRCC3, SLC35F2, LARP4, ARHGAP19, CTSZ, CCT2, CRKL,
TAX1BP3, RUSC1, NCALD, CLIP1, HMGB3, RUVBL1, RAB14, ABHD2, TAF5L, ADO, RNMT, SPART, CHIC1, ATP6V0C, MRPL19, INSIG2, UQCRH, MRM2, TENT5A, SCCPDH, SAP18, GNPNAT1, GINS2, LPCAT4, RHOG,
PFKM, CAPN2, PGAM4, SMIM15, IFI30, NELFB, NFATC2IP, CENPK, TPX2, SLC25A21, SALL1, PEBP1, CCDC6, KCP, DEPDC1B, TMEM158, TMEM179B, UBE2O, WDR76, AP2A1, ZNF664, MCUB, SPCS2, POLDIP2, EHBP1,
PLAAT3, NRAS, GFRA1, NLGN4Y, PRPSAP1, USP11, PDK4, ABRACL, ITGB1BP1, PLEKHA1, PLSCR1, FAM111B, BSG, RAB6A, BLOC1S6, TYMS, RTN4, STMN1, KIF18A, H3-7, ZDHHC5, PRUNE2, TLNRD1, CEP41, URGCP,
EDF1, HLA-A, PES1, PPP6C, TMEM9B, KIF11, C8orf58, JPT1, CORO1C, RNF167, DYNLL1, PLK1, STXBP1, DHCR24, AUTS2, RPP38, C1QBP, COPS8, RER1, MMD, SOAT1, VDR, F8A1, BRSK1, ACTN1,
EEF1G, DUT, TMEM106C, STEAP3, CDC7, TM4SF1, CLSPN, UBALD2, TOPBP1, NDC80, KLF13, CCAR2, GABPB1, GFOD1, AHSA1, PGBD5, MRPL41, GNG5, GNL3, LLGL2, PARP2, CDK12, SAPCD2, LANCL1, LLPH,
B4GALNT4, LY6K, ELOVL6, TBC1D2, RCBTB1, OPTN, SLC5A4, GTPBP4, TACC3, XRCC6, QKI, MAD2L1, TSKU, OSBPL8, CTTN, TUBB4B, DEK, TMEM248, TRIM28, SSU72, MRFAP1, TROAP, ACTR10, COX8A, EPHA4,
SGO2, UBE2T, TNFAIP2, KLHL29, HAUS6, COPS6, SLC4A2, RNF169, TENT4A, TLCD4, CLTB, CTNNA1, ALAS1, INAFM2, BUD23, KTN1, IKZF2, HSD3B7, MARCKS, EIF4A1, SPIN4, TRIM44, AKT1, PGM1, SUZ12,
DNAH1, ANXA6, SCAMP3, ATP5PB, GNB4, NUDT5, COMMD9, AATF, RBM8A, MRPL57, LZTS1, MFSD2A, ATP5MC3, PRPS2, LMTK1, NACC2, RNASEH2A, MEN1, ABHD6, TUBG1, CNOT12, CCAR1, CUL4A, CENPW, COL4A1,
SLC67A1, CHAMP1, RANBP1, UQCC3, NPR2, LAMP1, NDUFB4, BAIAP2, SUN2, ZNF804A, CD59, CNOT9, SUMO2, POMP, CES1, FOXO1, COX7A2, CHCHD1, MOB1A, RAD18, UBL5, FKBP3, PGM2L1, CACNA1E, IARS2,
RBM17, GNA13, CEP55, PKIA, AKAP1, HDAC2, C4orf46, COMMD4, NDFIP2, PKN2, SRSF9, SYNCRIP, DCK, DOK4, ARFGEF3, TPM4, CCDC51, RELT, ADGRE5, NABP2, TUBA1C, KCNAB2, SPINDOC, PCLO, BLVRA,
ZMIZ1, THAP7, MTPN, P2RY1, IQCE, RGMB, CDC6, PODXL2, UBA52, RPL27A, ACER3, PMP2, WBP2, YWHAG, CHAF1A, CIZ1, MRPL58, SERPINB8, VAV2, NLRC5, CCDC12, PPM1G, PLEKHG2, NHLRC3, PMPCA,
LENG1, NOP10, CNKSR2, NOL11, TCN1, LIG4, PPP1R26, LPCAT1, FRMD4A, NAP1L4, CPSF4, ENG, GGA3, GTSE1, MAPKAPK3, SLC2A1, ADNP2, DZIP1, COMMD3-BMI1, PARP1, NUP85, CCR1, PHGDH, PDE4D, SMPD1,
COL5A3, GAS2L3, RTL8C, RPL21, TOMM40, ADISSP, RFC5, DEGS1, APEX2, FCRLA, E2F8, CENPE, SMC3, CHUK, CCNA2, KIAA0930, SFTPA2, DDX23, CCDC106, SLC31A1, PTMA, TAGLN2, PSMA5, ZNF516, DKK1,
CLPB, PKN1, CIP2A, EEPD1, CYB561A3, RRAD, LBR, GOLIM4, DNER, TIPE1, PCGF3, ABCC1, NCKIPSD, GALNT2, HNRNPUL1, CDC37, IER3IP1, PBK, MMP8, CAPRIN1, MAP4, POLE3, NAA50, CIC, LRP11,
NEDD1, PITPNB, LETM1, DMTN, TSHZ3, SLC37A2, LMNB2, JMJD1C, ECE1, GAS2L1, UBE2I, OMG, MFSD1, ARPP19, RILPL2, EIF3J, LACC1, SVIP, RPL23, EEF1B2, KLHL5, AURKB, CBX5, HNRNPF, SLC61A1,
EIF4G1, PKN3, RPL19, DHTKD1, PLIN3, TCF12, SF3A1, PTBP3, PITPNA, C1orf198, MPZL1, KIF23, IGSF9, ZMYND19, RBM15B, MELTF, CDK11A, ZMYND11, ARHGAP11A, YES1, SMARCD1, EIF4H, NDUFAF4, ARLN, PSMB5,
BCL10, SLC45A2, CABLES2, HIGD1A, TXN2, EXOC3, SDHA, APBB2, GOLM2, AHCYL1, IDH3A, FAAP20, ARHGAP18, MAD2L2, EXOSC8, SOCS3, ANKRD52, ARMCX1, PAIP1, MAP3K5, VDAC2, MTCL1, AK3, BMS1, KATNAL1,
ITGB1, EHMT1, COL12A1, PITPNC1, TPM3, GJD3, DDX54, UTP20, ECM1, APOLD1, MICU2, SNRPF, ILF2, PSMG2, CHMP6, COX4I1, DAG1, PDS5B, SDC3, TMEM45A, WSB2, HYCC1, CCP110, POC1A, SLC25A11,
SLC49A3, BCL7A, KDM2B, GPR85, PLK4, SMARCC2, SAR1A, PA2G4, ASB13, CTNND2, RASIP1, HSPD1, RPS13, MTFR2, PPIA, TBX2, PPARGC1A, EPB41L2, PCDH18, MRPL43, SLCO3A1, ST6GALNAC3, KHSRP, CRACD, YWHAE,
SRSF1, JADE1, CD55, NPC1, MIF4GD, GNB1, HECA, PHB1, ARPC2, ALG11, PFKFB4, RPL5, DHFR, PCGF2, QSER1, RNF6, ZNF644, GXYLT2, ITGA5, ADGRG6, LGALS8, ZNF395, PAFAH1B1, CISD3, MRPL23,
OSTM1, MAP3K11, CDK1, PRELID3B, FUCA2, RLIG1, RPL9, GDI2, BTG1, SSBP1, SPAG7, EML1, CCNB2, NUP188, MYO19, WDR82, OCIAD1, SNRPB, PFN1, EHD2, USP19, SGPL1, EHD4, DYNC2I2, NHERF2,
WDR47, SETBP1, CCNI, EIF3G, USP6NL, TPGS2, THAP4, TMED2, RNF4, MPST, CSTF2T, TMEM181, VPS26A, ACTL6A, SEL1L3, VRK1, QARS1, DNAJC14, PKMYT1, HDAC4, CTSL, DHX30, CHMP1A, MTA2, POLR1D,
PROCR, MCM6, PCNA, ARPC1B, SYNGR2, FBXO5, PROSER1, KBTBD6, RAB33B, DPEP2, MSH2, TRIM33, GGNBP2, LRRFIP1, SACK1G, SORT1, SKI, POLD2, FBRSL1, LASP1, BAX, ANLN, RBMS1, C1orf159, INF2,
HMGN3, PRSS12, PHF10, SEPTIN9, VPS72, NOTCH1, SSBP4, CUTA, SSB, ZNF521, SLC16A3, RPS26, CTSB, ATP5F1A, CEP170, DNAJC10, ARL2BP, EEIG1, RMC1, PAQR4, EML3, PARD6G, TSLIG3B, SNRPN, FIGNL1,
NCAPH2, ABCB5, AGRN, CYFIP1, CAVIN3, GXYLT1, DBF4, DRAP1, CGAS, PSMB1, CENPA, NGFR, TFAM, SH3RF1, ATXN7L3B, MSL1, SLC7A11, EGLN2, VDAC1, ACLY, SFXN1, NES, CACNB3, AHNAK2, FYN,
RELA, TOM1, SLC7A1, TRPV4, SYPL1, TMX3, AFTPH, RABL6, SHROOM2, USP14, MZT2A, FAM107B, KLHL26, PPA1, ZNF24, PSMG3, CADPS2, HNRNPD, TWSG1, HMGXB4, MKI67, HPCAL1, PCLAF, RAD23B, DMWD,
POGK, RPL7A, S100A6, ANAPC7, EMC1, RPL11, ANK3, LAMTOR5, ANXA7, MTIF3, RPL31, COL4A2, GPAT4, GTF3A, IL1RAP, GGH, SEMA4C, LMO4, GPSM2, CEP57L1, DCBLD2, CRADD, IRAK1, SLC3A2, RBM42,
ARPC5L, PFDN5, CDC25A, CDK8, NPLOC4, NHSL1, CDCA2, PPM1L, GINS3, LONRF3, GRN, NSMCE4A, AP1B1, RPLP2, UBE2D3, TSPYL1, UHRF1, HASPIN, DYRK3, EYA4, GMNN, LAMTOR1, CXADR, CCN3, EIF4EBP2,
HSP90B1, MAP2K6, FZD1, EIF1AX, TUFM, TCHP, SCYL2, CPNE7, TRIM62, VTA1, PCBP2, SART1, PRRG4, MYL12B, ENO2, FAU, CLSTN1, RPL29, SNAP23, CCDC47, CD63, POP5, BUB3, FAM111A, ZNF107,
PPAN-P2RY11, RPL34, MED13L, MRPS18C, CAMTA2, STK26, PTGS2, UBE3A, TRABD2A, PPP5C, VOPP1, SORD, NUSAP1, RAB35, MRPL38, MCM3, CTAG2, PWP1, RBFA, BRIP1, CDCA8, RPS14, MMP12, NF2, TCP1,
DPY19L1, MLXIPL, ATG101, FEN1, SH3BGRL3, CXCL1, KIF20B, UCN2, HSPB8, FAM162A, PPP4R1, ERG28, LARP4B, WDR74, CDT1, MLLT3, TMC6, PTH2R, THAP12, MYBL2, KNSTRN, PAF1, SOD2, ROCK1, TCEAL9,
C12orf75, CKAP2L, UBE2M, TWF1, NUCKS1, RPL17-C18orf32, POP7, LRCH1, PCBD1, RTKN, SEH1L, PTPRE, VDAC3, UVRAG, CDK2, GTF3C6, FBXW2, KIFBP, CKAP5, GINM1, DBN1, TXNL4A, INPPL1, RAB8B, AK4,
TRAF3IP2, SPHK1, STX3, NRIP3, NUP37, MLXIP, EZR, TPPP, KPNB1, TPRN, BANF1, TMBIM6, TWF2, KLF11, PXDN, MTMR9, ZBED3, SMIM44, NETO2, MSANTD3, RNASET2, ZNF22, AGPS, HOXC10, ITM2B,
OGDH, EXOC7, DDIT4, RNASEH1, CXXC1, SLCO4A1, CREM, ZBTB38, MIS18BP1, EIF5B, AK1, METAP2, TUBB6, PPIF, NDUFA12, RPL36, OAT, SLAIN1, SEC24C, DBI, KITLG, SLITRK5, PARP8, LUM, SERINC1,
UNG, STC2, TASOR2, CCDC85B, DCAF7, GNPTAB, RB1, PDCD6, UBA1, NFKB1, MRPL42, DCLRE1B, TXNRD1, ESPN, BCL2L12, H3-3B, CD68, LRRC20, ERC2, RUNX1, RNLS, SLC25A5, MRPS2, ARMCX5, GUCD1,
SNRPD2, OAF, SHTN1, SPAG5, PDIA6, LDHA, DUSP8, ELOF1, DR1, RNASEH2B, RIPK2, TK1, STRADA, SKA2, TCIRG1, PRDX3, MDGA1, C2CD3, GNAI3, CYCS, CBFB, PLEKHG4, NDUFS3, SLC25A19, MRPL18,
ARHGDIA, MCM7, PKM, CCNB1, NAV2, RASD2, BRIX1, PRR11, SLC38A10, SERF2, SELENON, B3GAT1, TLR6, ANGPTL2, PIGN, KANK2, HNRNPAB, CKS1B, RAD51D, FAABTP, PPP1R9B, CDC26, SKA3, KPNA3, WDR1,
RNPS1, RBFOX2, COL27A1, DVL1, RHOA, C11orf98, PGK1, RBBP7, SACK1D, UBE2N, ZYX, IP6K2, NHERF1, MFSD6, CCT5, MYH9, ITPRIP, ACSL4, HSP90AB1, IRX2, OSMR, MMP24OS, GPRC5A, SLC35C1, PRADC1,
OSBP, KIF4A, FOSL2, B3GLCT, PAPSS2, MFAP1, PGM3, API5, ARMCX5-GPRASP2, CDCA5, CDK4, MRPL20, TOMM5, SUGT1, TAB2, INCENP, GMPPB, PRKG1, ARL6IP6, ABCF1, TAF13, FMNL3, FANCI, PSMD11, NUP43,
HYPK, MAP3K4, VWA1, TMTC4, PDCD6IP, RIC8A, RNASE1, MCM5, TNFRSF11A, PEPD, ATL3, UGT8, ANKRD9, EID1, GRB2, CYBA, OLFML2A, AXIN2, PLOD1, WIPI1, CCND3, PSRC1, TRAK1, USP12, IMPDH1,
LRRC47, MAPK6, C11orf58, NCAPG2, NREP, TOR3A, SEPTIN7, SLC2A13, E2F2, BICC1, CKB, NCAPD3, COX6A1, EXOSC10, WDR5, WDR54, BNIP3, CHMP1B, MFSD11, IPMK, SUCLA2, NLRP1, GOPC, BET1L, ARPC1A,
PIGW, DDIAS, TFDP1, PLEKHO1, ERBB2, EMC6, FLRT2, GPR180, CSNK1E, ADAM10, CHURC1-FNTB, EGFL8, CD109, HMGB1, ATP5MC1, TMEM168, ECHDC1, CDC123, EEF1E1, THBD, SLC45A3, KLHL18, RCC2, DHRS11, LIMK1,
PLP2, TMEM106B, FTSJ1, TMEM138, SEPHS1, H2AZ2, FTSJ3, CPSF7, BOLA3, AVPI1, B2M, MAP3K3, AKIRIN2, PSMC1, MRPL48, FERMT2, RAB7A, SMIM10, MCTP1, APBB1, ANP32E, MYRF, CSGALNACT2, MOGS, CPSF6,
SKA1, C11orf68, HAUS8, DNTTIP2, PDIA4, PARK7, NUP62, TOP2A, CADM1, FLNB, AKAP11, NCAPG, TIMM22, RPS3, APP, RACGAP1, SLAMF9, RSU1, SLC39A8, SNX3, SF3B2, CYB5R2, MTARC2, GDF11, PDCD5,
ITM2A, UBR7, EGR3, CDC50A, NAT10, SNCA, EIF4G2, SUPT16H, PRKAR1A, NFIB, NUS1, HSP90AA1, TACO1, UFM1, MAPKAP1, GPD2, LFNG, SLC16A7, ADORA2B, BRCA1, ARAF, EIF2B1, WTAP, BNIP2, BCL2,
PRR13, TMEM94, RPS28, IPO7, CCDC50, RFFL, MLEC, ERH, PPY, HNRNPA0, CHCHD2, H2AX, UBE2J2, SAP30BP, PDAP1, CBX3, SUPT6H, IGFBP6, LYRM2, NUBP2, CTR9, ZEB2, UNC13D, RPS16, PLBD2,
BRAT1, CTSK, EMC4, THOP1, SS18, CRY1, FOXM1, AP5B1, BTC, HSPA14, HIF1A, ZNF207, VPS37B, SLC11A2, FNDC3A, PKIB, PRKAG2, HAT1, TUSC2, SPNS1, RBMXL1, LAMB1, STARD13, BNIP3L, NDUFB10,
ISG20, CTBP1, KIF5B, RETREG1, RAD54L, ARL6IP1, SH3PXD2B, TCF7L1, KCTD12, CHPT1, BLTP2, CDKN3, VPS18, ANKRD40, DLGAP5, ANAPC15, SCARB1, PITRM1, CACNA2D1, IRS1, FAR1, REEP4, SLC25A3, VAMP3, KIFC1,
SNRPG, B4GALT6, TNFRSF19, PSMD3, UNK, DEPDC7, MSANTD3-TMEFF1, FAM20C, TPT1, SHCBP1, STK39, NFIL3, AGFG1, MIIP, POLR2G, PRPF38B, PSMC3, TMUB1, IRF2BP1, NSMCE3, POLR3K, TMEM132A, LRR1, MGAT5B, HIRIP3,
MVP, HMGB2, PNLDC1, RRM1, ICMT, COBL, TUBB, RPL36AL, SPRING1, SRI, COA4, SNW1, NARS1, PPP1R14B, HMGA1, PTGES2, CS, PIEZO2, BRI3BP, ARF3, HSBP1, RTL8A, SORBS1, TARS1, RPS6KA2,
XRCC5, PDHX, GMPS, DPF2, POLR1A, MAPK1IP1L, ZSCAN23, EVI2B, TBC1D1, ADCY1, CASKIN2, SYTL4, SRP72, FHOD1, NME1, CSDE1, CENPF, IFITM3, NUMA1, HSPA8, MRPS30, RRP9, DUSP7, PDE10A, DAZAP2,
PPP1CC, TMED5, SLC25A39, RFC4, PDF, TTYH3, IFT81, NEDD4L, LSM4, CDCA7L, VKORC1, CELSR2, MEX3C, EIF5AL1, RFLNB, DHDDS, PNLIPRP3, CBX2, ECT2, RPP25, RRM2, RHOT1, MRPS16, SLC44A1, GTF2F2,
MON1A, MRPS7, CUL2, TM9SF2, MOCOS, PM20D1, DIAPH3, NUDT15, PIGK, TMED4, TNRC18, CHST6, COLEC12, GNPDA1, OXLD1, DENR, STK17B, TAF6, TACC1, FJX1, RPP14, KIF22, PRMT2IP, DNMT1, MYO6,
SDF4, TAF10, LIFR, ATP5F1C, CPTP, CKAP2, PRDX2, DDAH1, VCF1, TOLLIP, NSD2, TRIP13, ZWINT, SMAD2, DHCR7, NGDN, ARPC3, NCEH1, CANT1, NPPC, RAP1GAP2, NDUFS6, EHBP1L1, NT5DC2, MELK,
LYSMD2, NIPA1, MTAP, MLLT6, TMEM223, MTMR6, HPRT1, YWHAH, SMC4, CEP97, CSE1L, GNA12, PIMREG, BZW2, TEX2, GEMIN4, USP1, DCLRE1A, NEDD4, PLEKHA2, SEMA3B, PALM2AKAP2, CNTN1, P4HA1, CSK,
APLP2, UBE2C, MAPK4, TOR1A, RAVER1, KPNA2, ACOT7, TIMM10, EIF3D, SIPA1, GRWD1, ANO8, MCM4, KIF2C, CAPN15, REPIN1, UBL3, MYL12A, SP140L, DDHD1, DCTPP1, SPATA13, RNFT2, CMSS1, TAC4,
KIF1C, PSMC5, STARD4, RHOC, HRNR, BUB1B, PAAF1, SHISA5, KCTD10, RRAGD, SSRP1, ADCY8, CHML, ATP2A2, ASPM, TMEM185B, DSN1, TSPYL4, RNASEK, LACTB, LARGE1, RTN3, PIP4K2B, EXOSC6, MFN2,
VAPA, H2AZ1, STARD3, HNRNPR, LAMA1, EXTL2, TGFBR3, DENND4B, ETF1, RAPGEF1, ESPL1, FOSL1, GOLGA4, HSPH1, KRT10, LMNB1, DUSP14, SMARCD2, TNFRSF12A, MTMR4, MAP7, SIVA1, DAND5, DYNLT3, RPL38,
RAN, PFDN2, ALKBH2, EMB, ALDOC, JAG1, ARPIN-AP3S2, TGFBI, TDRD3, PFKP, HNRNPU, DTYMK, MIS18A, MNS1, ZNF888, MED27, CDR2L, TUSC3, EXT2, TRIP10, RTCB, CCT6A, SMC1A, PAWR, BUB1,
FGFRL1, FOXRED2, ROBO1, PLA2G4A, IFI27L2, IFRD2, EIF2AK4, MARK2, ARHGAP12, BIRC5, TMA7, RPL35, CDC20, POLD3, NDUFAF8, MZT1, ENTHD1, ANAPC5, COPRS, EIF4A3, CDK11B, PTPN11, MIEN1, KCNH8, CAPN1,
NAP1L1, HNRNPA1, TTF2, PDXP, RPL6, SGO1, PROSER2, UQCR10, EMSY, GFM1, SDHB, TMSB10, ZFP91, RARA, CAPN5, NOC2L, DPM3, OLFM1, CALR, RAB18, TLK2, TSEN54, TUBA1A, ERAL1, MANF,
MTCH2, CHST14, DTD1, UBQLN4, LYPD1, NIBAN2, NPTX2, CDH2, ATP5PD, PRPF8, PHRF1, COPZ1, POLD1, LHFPL6, TIPIN, NEFL, TLE5, CALM2, ACBD5, GLTP, DGCR8, FANCF, CHN1, SGMS1, UBE2L3,
GAK, ANXA2, RAP1B, MXRA7, DIPK1A, ARPC5, PDCL, MCM10, PSMB3, DDX56, RCC1, KIF21A, ATP5MC2, EN2, SLC29A1, PCDHB11, CNPY2, PAQR3, PHF19, ZNHIT3, ERLIN1, COX7C, ST6GALNAC4, NUP58, ZNF71,
GLE1, GANAB, POPDC3, ZNF770, RASEF, RPS15A, PLXDC2, TFRC, TCAF1, SPOCK1, GGCT, SLC39A6, COX20, NPC2, ASF1B, GSK3A, CENPB, DGKZ, NDUFA8, ZNF747, MRAS, DNAJC9, PLAUR, CALM3, PSMD9,
LEO1, DDA1, MTHFD1, DNAJC5, SLC25A24, ESCO2, HSPE1, MBD1, AURKA, C18orf54, PSAT1, APMAP, SET, OBI1, ODF2L, PSMD12, DDB1, NUF2

Gene list: GSE213588 8 V 0 TRAMETINIB HUMAN
Study: GSE213588
